CPC019 HT29 6H-BRD-K23282736-10.0
Homo sapiens, Enrichr library LINCS L1000 Chem Pert

Set type: genes differentially expressed after treatment with a drug or compound
Resource: https://clue.io/

Up-regulated or higher (19):
- FUBP1 (far upstream element binding protein 1)
- GATA3 (GATA binding protein 3)
- GYS1 (glycogen synthase 1)
- CYFIP2 (cytoplasmic FMR1 interacting protein 2)
- PHKG2 (phosphorylase kinase catalytic subunit gamma 2)
- CPNE6 (copine 6)
- IKZF1 (IKAROS family zinc finger 1)
- ADH5 (alcohol dehydrogenase 5 (class III), chi polypeptide)
- IL6ST (interleukin 6 cytokine family signal transducer)
- PRY (PTPN13 like Y-linked)
- CHRNA2 (cholinergic receptor nicotinic alpha 2 subunit)
- EIF1AX (eukaryotic translation initiation factor 1A X-linked)
- ALDH6A1 (aldehyde dehydrogenase 6 family member A1)
- ADAMTS8 (ADAM metallopeptidase with thrombospondin type 1 motif 8)
- C2 (complement C2)
- CCND2 (cyclin D2)
- DLX5 (distal-less homeobox 5)
- SLC25A13 (solute carrier family 25 member 13)
- CD8B (CD8 subunit beta)

Down-regulated or lower (4):
- ALDOA (aldolase, fructose-bisphosphate A)
- BEX4 (brain expressed X-linked 4)
- HMOX1 (heme oxygenase 1)
- TAF4 (TATA-box binding protein associated factor 4)
